Organism: Homo sapiens
Source: Enrichr library LINCS L1000 Chem Pert
Set type: genes differentially expressed after treatment with a drug or compound
Resource: https://clue.io/

Up-regulated or higher (18):
ARHGAP19, RGS2, EPS8L1, CDC14B, APMAP, ANXA11, MRPL24, DKK3, TSKU, FAM135A, TMEM230, IQSEC3, ITPR1, HLA-DRA, ITGB3BP, FTH1P5, NOSIP, OLFML2B

Down-regulated or lower (21):
- COMT (catechol-O-methyltransferase)
- CREBBP (CREB binding lysine acetyltransferase)
- GTF2E2 (general transcription factor IIE subunit 2)
- TP53BP1 (tumor protein p53 binding protein 1)
- FAM120A (family with sequence similarity 120 member A)
- ZXDB (zinc finger X-linked duplicated B)
- MAPKAPK2 (MAPK activated protein kinase 2)
- ALOX5AP (arachidonate 5-lipoxygenase activating protein)
- RECK (reversion inducing cysteine rich protein with kazal motifs)
- KDSR (3-ketodihydrosphingosine reductase)
- TMEM267 (transmembrane protein 267)
- NUS1P3 (NUS1 pseudogene 3)
- GRK3 (G protein-coupled receptor kinase 3)
- SPAG7 (sperm associated antigen 7)
- GPATCH8 (G-patch domain containing 8)
- EPRS1 (glutamyl-prolyl-tRNA synthetase 1)
- PTPRF (protein tyrosine phosphatase receptor type F)
- WASF3 (WASP family member 3)
- PTK2B (protein tyrosine kinase 2 beta)
- CHIC2 (cysteine rich hydrophobic domain 2)
- DDX3X (DEAD-box helicase 3 X-linked)

Gene set: CPC006 HA1E 6H-cyt997-1.0
